Silenced gene: GRAMD1A
Species: Homo sapiens
Database: CM4AI KOLF21J CRISPRi Gene Perturbation Atlas, Harmonizome

Up-regulated genes (277):
A3GALT2, ABRA, ADAD1, ADH1A, ADTRP, ALAS2, ALDH9A1, ALG10B, APOL1, ART3, ATP13A4, BEST3, BHLHA9, BIN2, BRINP3, BTNL3, C1orf141, C20orf204, C22orf31, CACNA1F, CANX, CCDC42, CCDC89, CCL24, CCNJL,
CCNO, CD163, CDCP2, CERKL, CES3, CFAP184, CFAP45, CHADL, CHRNA2, CIBAR2, CLCF1, CLEC2B, CLEC9A, CNTF, COL11A1, COLEC10, COX8C, CPHXL, CPSF4L, CRYBB2, CXCL11, DDX43, DEFB109B, DLL4, DMP1,
DMRTC1B, DNAAF19, DNAI7, DNAJC2, DRC5, EDC3, EIF2AK3, ELL, ENKUR, EOMES, EPAS1, EPOP, ERAP2, ESPNL, ETNPPL, FBXO24, FBXO40, FGF6, FGF9, FMOD, FNDC10, FNDC9, FOSB, FRMD7, FUT5,
GABRA4, GBA3, GDF6, GIPC3, GJA4, GMDS, GMNC, GNAZ, GOLGA6A, GOLGA6L26, GOLGA8K, GOLGA8M, GPRASP3, GRAPL, GSTA1, GSTM3, GSTT2, GUCY2D, H2BK1, HECA, HES2, HIGD1C, HMX2, HRH1, HRH4,
HSBP1, HSD17B13, HSD3B7, HTR1B, HTR3B, HTR6, HTRA4, ICAM5, IL17B, IL22RA1, INSM1, INSYN2B, ITK, ITSN1, IZUMO4, KCNJ9, KCNK15, KCNK3, KCNS3, KCTD10, KIF12, KLF1, KLF2, KLHDC1, KLHL35,
KLK11, KLK6, KLK7, KNOP1, KRT72, LAMP3, LGALS9, LIG3, LMAN1, LMNTD1, LMNTD2, LOC102723971, LOC107986837, LPO, LRRC56, MAFA, MAGED4B, MAJIN, MATN4, MBLAC1, MCF2L, MEPE, MIGA2, MLIP, MPIG6B,
MT1X, MUCL1, MYOM2, NDRG1, NDRG2, NFIX, NGB, NKPD1, NOD1, NPIPA7, NPPB, NR1I2, NUPR1, OR14A16, OR56A5, OR7C1, OR9H1, OTP, P2RY13, PABPC1L2B, PADI1, PAH, PARP3, PCBP2, PDK1,
PIGZ, PIP, PKP4, PML, PNMA6F, PODN, POLR3F, POU5F1B, PPDPFL, PPEF2, PRPH, PRSS48, PSME3, PTGIR, PTPRC, PTPRH, PWP2, PYCR1, RASAL3, RBM24, RERG, RHAG, RNF220, ROBO4, RPL22,
RPL3L, RSPH1, RSPH6A, SAA4, SEC31A, SEPTIN12, SERPINA10, SERPINB11, SERPINB4, SFN, SIAH3, SIRPB1, SLC13A5, SLC22A13, SLC27A6, SLC2A2, SLC38A8, SLC5A8, SLC6A7, SLCO1B3, SMIM28, SMIM38, SNRK, SOX2, SOX8,
SPATA31G1, SPATA4, SPDEF, SPINT4, SPMIP3, SRP68, SRPK3, SRRM3, ST6GALNAC2, STYXL1, TACSTD2, TAFA3, TAGAP, TBX15, TBX5, TCP11X2, TDRD9, TEX46, TGFB3, TGM3, THEM5, TMC3, TMCO2, TMEM165, TMEM37,
TMEM40, TMEM82, TMPRSS4, TMTC1, TOP2A, TRPM1, TRPV5, TSKS, TXNRD2, UBE2G1, UCP3, UPB1, UPK1A, UTP3, VTI1A, VWA3A, VWC2L, WDR64, WFDC9, WNT7B, XCL1, ZAR1L, ZC3H11D, ZNF320, ZNF334,
ZNF513, ZNF705A
